Organism: Homo sapiens
Source: DSigDB
Evidence: expression signature from Connectivity Map microarrays

Down in MCF7 cells (482):
ABCC5 ABHD10 ABT1 ACKR3 ACTR5 ADCY9 ADGRA3 ADIPOR2 ADORA2B AGAP1 AGPAT5 AKAP1 AKIRIN1 AMD1 ARB2A ARF6 ARHGAP32 ARHGEF7 ARL4C ARPP19 ASAP1 ASB13 ASF1B ASPM ATAD2
ATMIN ATP2A2 ATP5F1C ATP6V1B2 AVPI1 B3GNT2 B4GALT5 BAG2 BAG3 BAMBI BICD2 BLM BMP4 BMP7 BMPR1A BMPR2 BNIP1 BRCA2 BRD3OS BRINP3 BRIP1 C1orf56 C6orf120 C8orf44-SGK3 CA12
CAMSAP1 CANT1 CBFA2T3 CCNA2 CCNE1 CCNE2 CCNL2 CD2BP2 CDC42EP4 CDC5L CDCA8 CDK1 CDK9 CDKN2C CDT1 CDYL CEP76 CERK CFDP1 CHAF1A CHMP1B CHPF2 CHST12 CHST15 CLDN3
CLDND1 CLP1 CNOT8 COG2 CREB1 CREM CRK CROT CSNK2A1 CSTF1 CTNS CUL1 CUL2 CUL3 CXCL12 CYREN DAPK3 DCAF16 DCUN1D4 DDX3X DEGS1 DERL1 DIDO1 DIP2C DIPK1A
DKFZP586I1420 DLEU1 DLG1 DNAJA1 DNAJB1 DNAJB6 DNAJC22 DOLK DYRK2 E2F5 E2F6 EEF1AKMT3 EEIG1 EFNA4 EFNA5 EIF4A1 EIF4E EIF4EBP2 ENPP4 ENTPD4 ERLIN1 ESR1 EXO1 EXOSC4 F8A1
F8A2 F8A3 FAM30A FAM3C FASTKD5 FEN1 FICD FKSG49 FLAD1 FOXK2 FOXO3 FOXO3B FRAT2 FXR1 FZD3 G3BP2 GADD45B GATAD1 GEMIN4 GEMIN6 GGA2 GHR GIGYF2 GNPDA1 GORASP2
GPHN GPR137B GTF2B GTF2H2B GTF3C2 H2BC12L HDHD3 HHEX HMGCR HNRNPA0 HNRNPA1 HNRNPD HNRNPF HSPA1A HSPA1B HSPA2 HSPA8 HSPBAP1 ID1 IFNGR1 IMP3 INHBB INPP5A INSR INTS9
IQSEC1 IRF9 ISG20L2 JADE2 JAG2 JRK JUND KANK2 KAT6B KAT8 KBTBD4 KCNK1 KIF11 KIF2C KLF6 KLHDC10 KMT2A KPNA2 KRIT1 LARP4B LDLR LGR4 LHX2 LOC100272216 LOC100505991
LOC100996724 LOC100996761 LOC402469 LOC613037 LPAR2 LRP8 LYN MAEA MAGI1 MAP2K4 MAP3K7 MAP6D1 MAPKAPK5-AS1 MARCHF6 MARCKS MAT2A MCL1 MCM10 MCM3AP-AS1 MEAK7 MED13L MED21 MED6 MEGF9 MEN1
METTL13 METTL3 MFAP1 MGAT1 MGAT2 MID1 MIEF1 MINPP1 MIR637 MISP MKI67 MLLT10 MOCS3 MOGS MORC2 MPHOSPH8 MPPED2 MPRIP MRM2 MRPS11 MRPS12 MSH2 MSH6 MSX2 MTCL2
MYB MYLIP NACC2 NCK1 NCOA3 NDUFAF4 NFATC2IP NFATC3 NFIB NFX1 NIF3L1 NIPBL NPIPB11 NPIPB3 NPIPB4 NPIPB5 NR2F2 NUP50 NUP62 NXF1 NXT1 OCLN OPN3 P2RY2 P2RY6
PAFAH1B1 PAGR1 PAQR4 PATZ1 PBX1 PCBP1 PDCD6 PDE4DIP PDPK1 PDS5B PEX11A PEX11B PEX2 PGCKA1 PHF20 PI4K2A PI4KB PIAS4 PIGC PIK3CA PIP4K2A PKIA PKNOX1 PLEKHA1 PLK1
PLPP1 PLXNA1 PNISR PNN PNP PNRC2 POGK POLQ POLR1C POLR3F POM121 POM121C PPIF PPP1R26 PPP1R3D PPP1R8 PRCC PRKAB1 PRKCD PRKD2 PRKX PRKY PRLR PRP4K PRPF4
PRR15L PRUNE1 PSEN1 PTK2 PTPN3 PUDP PURA PUS1 RAB14 RAB5B RAD17 RARG RASA1 RBBP6 RBFOX2 RBM12 RBM47 RBM5 RBMS1 REL RELA RET RGS16 RHOG RNF146
RNF24 RNF31 RNF4 RNFT1 RNGTT ROCK2 RPL10 RPL17 RPL17-C18orf32 RPL23 RPL37A RPP25 RSRP1 RUBCN RWDD2A RXRA SAP130 SAR1A SART3 SCO2 SDHAF1 SGK3 SGPP1 SH2B2 SHROOM2
SIAH2 SKP2 SLBP SLC11A2 SLC25A12 SLC25A28 SLC5A3 SLC61A1 SLK SMAD1 SMIM8 SMUG1 SNN SNORA21 SNORA48 SNORA67 SNORA70 SNORD10 SNORD14C SNORD14D SNORD58A SNORD58B SNORD58C SOCS5 SPG7
SPTLC2 SQLE SRGAP2 SRGAP2D SRSF7 SS18L2 SSBP2 STAM STX6 SUOX SYNJ2 TAB2 TAF1D TAF6L TANK TBC1D3P1-DHX40P1 TBL1X TBL1XR1 TBX2 TFAP2C THAP11 TLCD3A TLE3 TMCC1 TMEM115
TMEM135 TMEM165 TMEM186 TMEM223 TMEM243 TMEM70 TMPO TOB2 TOR1AIP1 TPBG TPST2 TRAF4 TRAF5 TRIM27 TRMU TSEN2 TTLL4 TUBB TUBD1 TXLNA UBE2G1 UBE2I UBE2L3 UBE4B UBL3
UNKL USP21 USP46 VANGL1 VRK3 WAC WDR37 WDR6 WIPF2 WTAP WWTR1 XBP1 YIPF5 YWHAH ZBED8 ZC3H3 ZC3HAV1 ZCCHC14 ZFC3H1 ZFHX3 ZKSCAN1 ZMAT3 ZMIZ1 ZMYM3 ZMYND8
ZNF148 ZNF22 ZNF248 ZNF3 ZNF331 ZNF814 ZNF83

Up in MCF7 cells (103):
- ADM (adrenomedullin)
- AGA (aspartylglucosaminidase)
- AMOTL2 (angiomotin like 2)
- ANXA1 (annexin A1)
- AREG (amphiregulin)
- ATF3 (activating transcription factor 3)
- BHLHE40 (basic helix-loop-helix family member e40)
- CCN1 (cellular communication network factor 1)
- CD55 (CD55 molecule (Cromer blood group))
- CEBPB (CCAAT enhancer binding protein beta)
- CEP290 (centrosomal protein 290)
- CHAC1 (ChaC glutathione specific gamma-glutamylcyclotransferase 1)
- CLDN1 (claudin 1)
- CYP1A1 (cytochrome P450 family 1 subfamily A member 1)
- CYP1B1 (cytochrome P450 family 1 subfamily B member 1)
- DCAF17 (DDB1 and CUL4 associated factor 17)
- DDIT3 (DNA damage inducible transcript 3)
- DDIT4 (DNA damage inducible transcript 4)
- DHRS2 (dehydrogenase/reductase 2)
- DLX2 (distal-less homeobox 2)
- DUSP1 (dual specificity phosphatase 1)
- DUSP10 (dual specificity phosphatase 10)
- DUSP4 (dual specificity phosphatase 4)
- DUSP6 (dual specificity phosphatase 6)
- DUSP8 (dual specificity phosphatase 8)
- EGR1 (early growth response 1)
- EIF2AK3 (eukaryotic translation initiation factor 2 alpha kinase 3)
- ETS2 (ETS proto-oncogene 2, transcription factor)
- FLRT3 (fibronectin leucine rich transmembrane protein 3)
- GADD45A (growth arrest and DNA damage inducible alpha)
- GPR87 (G protein-coupled receptor 87)
- H2AC11 (H2A clustered histone 11)
- H2AC12 (H2A clustered histone 12)
- H2AC13 (H2A clustered histone 13)
- H2AC15 (H2A clustered histone 15)
- H2AC16 (H2A clustered histone 16)
- H2AC17 (H2A clustered histone 17)
- H2AC7 (H2A clustered histone 7)
- H3C1 (H3 clustered histone 1)
- H3C10 (H3 clustered histone 10)
- H3C11 (H3 clustered histone 11)
- H3C12 (H3 clustered histone 12)
- H3C2 (H3 clustered histone 2)
- H3C3 (H3 clustered histone 3)
- H3C4 (H3 clustered histone 4)
- H3C6 (H3 clustered histone 6)
- H3C7 (H3 clustered histone 7)
- H3C8 (H3 clustered histone 8)
- HBEGF (heparin binding EGF like growth factor)
- ID3 (inhibitor of DNA binding 3)
- ID4 (inhibitor of DNA binding 4)
- IER2 (immediate early response 2)
- IL6 (interleukin 6)
- ING3 (inhibitor of growth family member 3)
- INHBE (inhibin subunit beta E)
- JUN (Jun proto-oncogene, AP-1 transcription factor subunit)
- KDM6A (lysine demethylase 6A)
- KDM6B (lysine demethylase 6B)
- KLF10 (KLF transcription factor 10)
- KLF5 (KLF transcription factor 5)
- MAFF (MAF bZIP transcription factor F)
- MCL1 (MCL1 apoptosis regulator, BCL2 family member)
- MEF2A (myocyte enhancer factor 2A)
- MRPS31P5 (mitochondrial ribosomal protein S31 pseudogene 5)
- NEDD9 (neural precursor cell expressed, developmentally down-regulated 9)
- NFIL3 (nuclear factor, interleukin 3 regulated)
- OSR2 (odd-skipped related transciption factor 2)
- PHLDA1 (pleckstrin homology like domain family A member 1)
- PMAIP1 (phorbol-12-myristate-13-acetate-induced protein 1)
- PPP4R3B (protein phosphatase 4 regulatory subunit 3B)
- PSPC1 (paraspeckle component 1)
- PTBP2 (polypyrimidine tract binding protein 2)
- SAMD4A (sterile alpha motif domain containing 4A)
- SAT1 (spermidine/spermine N1-acetyltransferase 1)
- SFPQ (splicing factor proline and glutamine rich)
- SLC30A1 (solute carrier family 30 member 1)
- SLC7A11 (solute carrier family 7 member 11)
- SNAI2 (snail family transcriptional repressor 2)
- SOX4 (SRY-box transcription factor 4)
- SOX9 (SRY-box transcription factor 9)
- STYK1 (STY kinase 1)
- TENT5A (terminal nucleotidyltransferase 5A)
- TGFB2 (transforming growth factor beta 2)
- THSD1 (thrombospondin type 1 domain containing 1)
- TNFAIP3 (TNF alpha induced protein 3)
- TRIB1 (tribbles pseudokinase 1)
- TRPC1 (transient receptor potential cation channel subfamily C member 1)
- TSC22D2 (TSC22 domain family member 2)
- TUFT1 (tuftelin 1)
- TXNIP (thioredoxin interacting protein)
- USP36 (ubiquitin specific peptidase 36)
- VEGFA (vascular endothelial growth factor A)
- YRDC (yrdC N6-threonylcarbamoyltransferase domain containing)
- ZCCHC8 (zinc finger CCHC-type containing 8)
- ZFP36L1 (ZFP36 like 1 zinc finger CCCH-type)
- ZFX (zinc finger protein X-linked)
- ZMYM5 (zinc finger MYM-type containing 5)
- ZNF14 (zinc finger protein 14)
- ZNF184 (zinc finger protein 184)
- ZNF292 (zinc finger protein 292)
- ZNF329 (zinc finger protein 329)
- ZNF571 (zinc finger protein 571)
- ZNF79 (zinc finger protein 79)

Down in PC3 cells (595):
AAR2, ABCC5, ABCD3, ABCE1, ABL1, ABT1, ACTR5, ACVR1B, ADGRA3, ADNP, ADORA2B, ADRB2, AFTPH, AGPAT5, AHDC1, AKAP1, AKIRIN1, ALDH3A2, ALG6, ALMS1, AMD1, AMMECR1, ANKRD17, ANKRD49, ANKS1A,
ARB2A, ARF6, ARHGAP32, ARHGEF7, ARID1A, ARL4C, ARMC7, ARMC8, ARPP19, ASAP1-IT1, ASB1, ASB13, ASF1A, ASPM, ASXL2, ATF7IP, ATXN7L3B, AURKB, B4GALT5, BAG2, BAG3, BCL7A, BICD2, BLM, BMPR1A,
BNC2, BNIP1, BORA, BRF2, BUB1B, BYSL, C2CD2, C2orf42, C7orf25, CAMK2G, CANT1, CAPN7, CASD1, CASP2, CBX6, CCDC51, CCNA2, CCNE1, CCNE2, CCNF, CD58, CDC42EP4, CDC7, CDCA4, CDCA8,
CDK1, CDK7, CDKN1B, CDKN2C, CDR2, CDS2, CDYL, CELF1, CENPA, CEP350, CEP76, CERK, CERT1, CHPF2, CHST15, CHST3, CKS2, CLDN4, CLDND1, CLK2, CLP1, CNOT8, COA7, COL5A2, COX10,
COX20, CREB1, CREBZF, CRK, CRKL, CSNK2A1, CSTF1, CSTF2T, CUL1, CUL3, CWC25, CYREN, DAB2, DBF4, DCP1A, DCUN1D4, DDX3X, DEGS1, DERL1, DHX8, DIDO1, DIPK1A, DLEU1, DLG5, DNAJB1,
DNAJB4, DNAJC16, DNMBP, DOCK10, DOLK, DSCC1, DUSP7, DYRK2, E2F5, E2F6, EDEM3, EDRF1, EED, EFNA4, EIF4A1, EIF4E, EIF4E2, EIF4EBP2, EIF4ENIF1, ELF1, EPB41L4B, ERBB3, ERCC6L, ESPL1, EXO1,
F2RL1, FADD, FAF2, FAM13A, FAM86B1, FAM86B2, FAM86C1P, FAM86DP, FAM86FP, FASTKD5, FBXO28, FBXO3, FBXW11, FEN1, FGFBP1, FICD, FJX1, FKSG49, FLAD1, FNBP4, FOSL1, FOXO3, FOXO3B, FUT4, FZD2,
FZD4, FZD8, GABPB1, GARRE1, GBX2, GEMIN4, GEMIN6, GET1, GFOD1, GGA3, GIGYF2, GINS1, GJB3, GJC1, GLI3, GNE, GORASP2, GPATCH8, GPHN, GPR37, GRAMD1B, GTF2B, HBS1L, HHEX, HILPDA,
HJURP, HMGA2, HMGCR, HMGXB4, HNRNPA0, HNRNPA1, HNRNPF, HOXA1, HOXA10, HOXA10-HOXA9, HOXA11, HOXA5, HOXA9, HOXB5, HOXC13, HOXC6, HSPA1A, HSPA1B, HSPA8, HSPE1-MOB4, ID1, IFIT1, IFIT5, IFNGR1, IMP3,
INAVA, INHBB, INSR, INTS9, IP6K1, IP6K2, IQCJ-SCHIP1, ISCA1, ISG20L2, ITGA2, ITPKB, JADE2, JMJD6, KANK1, KAT6A, KAT6B, KAT7, KBTBD2, KCNK1, KCTD2, KDM3A, KEAP1, KHNYN, KIAA0232, KIAA0485,
KIF18A, KIF2A, KIF2C, KIFC1, KLF6, KLHDC10, KLHL18, KLHL20, KMT2A, KNOP1, KPNA2, LARP4B, LDLR, LEMD3, LHX2, LIMD1, LMNB1, LOC100272216, LOC100505991, LOC100506403, LOC402469, LPAR1, LPCAT1, LRFN4, LRRC49,
LUC7L3, LYN, MAP1S, MAP3K14, MAP3K4, MAPK14, MAPK7, MAPKAPK5-AS1, MAT2A, MBD4, MCAM, MCM10, MEAK7, MECOM, MED21, MED4, MED6, MED7, MEIS2, MEST, METTL13, METTL3, MFAP1, MGAT2, MICB,
MIEF1, MINPP1, MIOS, MIR1257, MIR196B, MKI67, MOB4, MOGS, MPHOSPH8, MRTFB, MSH6, MSL1, MTCL2, MTERF3, MTF2, MTPAP, NAB1, NACC2, NCK1, NCOA3, NDST2, NFYA, NIF3L1, NIPBL, NPAT,
NR2F1, NR2F2, NREP, NUP50, NUP62, NXT1, ORC1, OSER1, OXSM, P2RY2, PAFAH1B1, PAX6, PAXBP1, PBX3, PCDHA1, PCDHA10, PCDHA11, PCDHA12, PCDHA13, PCDHA2, PCDHA3, PCDHA4, PCDHA5, PCDHA6, PCDHA7,
PCDHA8, PCDHA9, PCDHAC1, PCDHAC2, PCGF1, PCTP, PDCD6, PDGFA, PDS5B, PELO, PEX11B, PEX2, PHACTR4, PHLDA1, PHLPP1, PIAS1, PIAS4, PIGC, PIP5K1A, PKNOX1, PLAGL2, PLAU, PLAUR, PLCL2, PLCXD1,
PLEKHA8P1, PLK4, PLPP3, PLXNA1, PMP22, PNN, POLQ, POLR1C, POLR3B, POM121, POM121C, POP1, POP7, POU2F1, PPARG, PPIF, PPP1R10, PPP1R3D, PPP1R8, PRCC, PRDM10, PRKD3, PRKX, PRKY, PRP4K,
PRPF4, PRR3, PRUNE1, PSD3, PSEN1, PSMA2, PSMD12, PSRC1, PTPN3, PTRH2, PUDP, PUM1, PUM2, PURA, RAB27A, RBBP6, RBM23, RBM25, RBM4B, RBM5, RBMS1, RCHY1, RFC3, RFWD3, RHOG,
RIOX1, RNF24, RNF38, RNF4, RNGTT, RPL10, RPL37A, RPP14, RSRP1, RUFY3, RUNX1, S100PBP, SALL2, SAP130, SART3, SAXO6, SCHIP1, SCO2, SDHAF1, SEC14L1, SEC24B, SEL1L2, SERTAD2, SETD5, SFPQ,
SH3BP4, SHROOM2, SIAH2, SIM2, SKP2, SLBP, SLC11A2, SLC25A12, SLC25A16, SLC25A36, SLC35F6, SLC61A1, SLF2, SMAD1, SMAD3, SMG8, SNN, SNORA48, SNORA67, SNORA70, SNORD10, SNORD14C, SNORD14D, SNX13, SNX4,
SOCS5, SOS1, SPATA2, SPEN, SPOP, SPRED2, SPRY1, SPTLC2, SQLE, SRGAP2, SRGAP2D, SRSF4, SRSF7, SS18L2, ST3GAL1, STAM, STX3, SUOX, SUV39H1, SYNCRIP, TAF11, TAF1D, TAF4, TAF5, TANK,
TBC1D12, TBCCD1, TBK1, TCF4, TCF7L2, TECPR2, TEFM, TENT4A, THAP11, TLCD3A, TLE1, TLE3, TLK2, TMEM115, TMEM168, TMEM177, TMEM223, TMEM243, TMEM70, TOB2, TP53BP2, TRIB2, TRIM13, TRIM26, TRIM27,
TRIM32, TRIM52, TROAP, TSEN2, TTI2, TTK, TUBD1, UBE2C, UBE2G1, UBE2I, UBE2O, UBE4B, UBL3, UBXN7, UMPS, UNC119B, UNC50, URGCP, USP21, USP46, USPL1, VANGL1, VDR, VGLL4, VPS37B,
VRK3, WAC, WDR37, WEE1, WNT5A, WT1, WWTR1, XKR8, XYLT2, YTHDF1, YWHAH, ZBED5, ZBED8, ZBTB44, ZC3H3, ZC3H4, ZC3HAV1, ZCCHC2, ZCCHC24, ZFC3H1, ZFHX4, ZFP36L2, ZFP64, ZFTA, ZFYVE21,
ZFYVE26, ZKSCAN4, ZMAT3, ZMIZ1, ZMYND8, ZNF148, ZNF211, ZNF22, ZNF248, ZNF273, ZNF281, ZNF282, ZNF3, ZNF318, ZNF35, ZNF473, ZNF586, ZNF652, ZNF672, ZSCAN9

Up in PC3 cells (120):
GADD45B DDIT4 HDAC9 NCALD H2BC6 CEBPB HMGCS1 H4C16 H2AC6 H2BC8 DHRS2 IL11 KRT34 KLF2 TNFAIP3 ADM H2BC4 H4C13 GEM IL33R H2BC7 CHAC1 H4C15 CXCL3 DUSP1
TSC22D2 KLF5 H4C12 H4C9 H4C3 H2AC13 H4C6 KRT6A IL6 IL24 H3C8 PEG10 H2AC4 MAFF H3C11 NABP1 RGS4 ZFP36 H3C10 SAT1 EGR1 H3C12 PHLDA1 H2AC8 PTGER4
ZNF14 HES1 ATF3 NUAK2 MCL1 CITED2 H4C11 TUFT1 CLU CCL20 H3C6 SIK1 H4C5 STC1 DUSP10 H2AC15 H2AC7 CCN2 GADD45A H2AC11 ARL14 PTHLH H4C1 H3C2 GK
ZNF419 H2AC17 AKIP1 PMAIP1 SLC30A1 GDF15 CYP1B1 CD55 KLF4 JUN H3C4 H4C4 TMEFF1 H4C2 HAS2 PTGS2 H4C8 ACADVL AKAP12 MSANTD3-TMEFF1 H3C1 H3C3 H2AC12 CRCP AREG
TXNIP H4C14 CXCL2 NEDD9 SPRY2 LOC100653049 STC2 H2AC16 DDIT3 ZBTB10 RHOB CCN1 JUND H3C7 BMP2 CTH TSC22D1 ADAMTS1 H2BC21 H2BC10

Compound: azacitidine
